# Metenkephalin

Organism: Homo sapiens
Source: Enrichr library LINCS L1000 Chem Pert Consensus Sigs
Set type: genes differentially expressed after treatment with a drug or compound
Resource: https://maayanlab.cloud/sigcom-lincs/#/Download

Up-regulated or higher (246):
ABCC5, ACAT2, ACLY, ADGRG2, AK4, ALOX5AP, AMPH, ANXA6, AP1S2, APOBEC3B, ARG1, ARHGEF10, ASCL1, ASF1B, ATP2B1, BARD1, BCAT1, BEX1, BST2, CA12, CARHSP1, CD27, CDC20, CDH19, CDH2,
CDKN3, CDSN, CELF2, CGA, CHL1, CHN2, CLEC11A, CLEC2D, CLU, CNR1, COA1, COLEC12, COX7B, CPS1, CRISPLD2, CRK, CX3CR1, CYB5R2, CYBA, CYCS, DAXX, DCTN4, DEPDC1, DGLUCY, DHFR,
DIRAS3, DMD, DOK5, DTL, EGR3, ERAP2, EXOC5, FABP1, FABP7, FAM216A, FAM53C, FASTKD5, FBXO11, FEM1C, FGF1, FNBP1, FOS, GADD45B, GAP43, GAS7, GATA4, GGCT, GINS2, GLDC, GMFB,
GOLGA8A, GOLT1B, GPM6A, GPM6B, GPR137B, GPRC5B, GRIA2, GRWD1, GSTZ1, HAL, HELLS, HERPUD1, HEY1, HMGN5, HMMR, HNRNPL, HOXA10, HSBP1, IDE, IFI6, IFRD2, IGFBP2, IL15, IMPDH2, IRF1,
JAM2, JPT1, KCNK12, KHDRBS3, KIF14, KIF1A, KLF6, KLHDC8A, KRT10, L1CAM, LAMA4, LAMP5, LANCL2, LAPTM5, LAT2, LCE2B, LGALS3, LGALS3BP, LSM7, LY86, LYPLA1, MAMLD1, MARCKS, MATN2, MCL1,
MED1, MEF2C, MEIS1, MELK, MFAP3L, MKNK2, MLC1, MRPS16, NANOG, NAT1, NBN, NEFH, NLGN4X, NPM1, NPTX1, NPTX2, NPY1R, NQO1, NRN1, NSG1, NTS, NUP85, NVL, NXT2, OLFM1,
OLFML3, OPHN1, OXTR, PAK1, PAQR6, PBK, PCLAF, PCNA, PCSK1, PDLIM3, PECR, PEG3, PFKFB3, PIEZO2, PKNOX1, PLGRKT, PLK1, PLP1, PMP2, PNMA2, PNPLA3, POLR3G, PPP2R2B, PRMT1, PSMB10,
PSMB8, PSMB9, PTCH1, PTEN, PTPRZ1, PTTG1, PYCARD, QPRT, RAB8B, RAB9A, RASSF2, RBM5, RBP1, REEP1, RELB, RNASEH2A, RPL39L, S100B, SCD5, SCG2, SCG5, SELENOP, SELENOW, SGCE, SHCBP1,
SLC1A1, SLC25A46, SLC26A2, SLC30A1, SLC75A1, SLPI, SMC1A, SNAP25, SORBS3, SORL1, SPOCK2, STAR, STK10, STK17A, STUB1, SYBU, SYT1, TAC1, TAGLN2, TARP, TCEAL2, THOC7, TIMM9, TMOD1, TNIK,
TNNT1, TOMM20, TPBG, TRAPPC3, TRIM14, TRIM9, TUBB2B, UAP1, UBE2S, UQCRH, USP46, VDAC1, WDTC1, ZBED8, ZBTB18, ZDHHC14, ZIC1, ZNF124, ZNF432, ZNF586, ZYX

Down-regulated or lower (246):
ABCC1, ABCG1, ABLIM1, ACTA2, ACTG2, ACTN1, ACVR1, ADGRF5, ADH1B, ADM, ADRB2, AGTR1, AKAP9, AKR1C3, ALCAM, ALDH1A1, ALDH3A2, AMOTL2, ANXA3, AOC3, APBB2, APLP2, AQP3, AREG, ARG2,
ARNT2, ASPN, ATP6V1D, BACH2, BAZ1A, BCR, BGN, BHMT2, BPGM, CALML3, CAMK1, CAV1, CAV2, CCDC86, CD1C, CD40, CD46, CD55, CD83, CEACAM1, CEACAM5, CEACAM6, CERS2, CHAC1, CHMP6,
CHST15, CIAO3, CKAP4, COBLL1, COL14A1, COL18A1, COXFA4L2, CPA3, CPB1, CTSB, CX3CL1, CXCL1, CXCL2, CXCL3, CXCL5, CXCL8, CYB5R3, CYP1B1, DDAH1, DEPTOR, DGCR2, DHRS1, DNAJC12, DNM1L, DUOX2,
EAPP, ECHDC3, EFHD1, EIF1AY, ELN, EPCAM, EPHA2, ESYT1, EXT1, FABP4, FADS3, FBLN1, FCER1A, FHOD3, FMO2, FOXK2, FZD5, G0S2, GABRP, GALNT3, GCLC, GDF15, GEM, GNAI1, GNAS,
GNG11, GPNMB, GPR87, GPX3, GSAP, GSTT1, GUCY1A1, HAT1, HMOX1, HPGDS, HSPG2, IDO1, IFT57, IGF2R, IKZF1, IL1B, IL6, INHBA, IRS1, ITGA6, ITGB1, JAG1, JAK1, JCHAIN, KCNS3,
KDM5D, KLK3, KRT14, KRT15, KRT19, KRT6A, LAMA5, LBH, LCN2, LGALS2, LGR4, LGR5, LRBA, LRP5, LYZ, MAOA, MCOLN1, MET, MMP12, MMP7, MTMR1, MYCL, MYH11, MYH9, MYLK,
NEDD9, NFATC3, NOTCH1, NOTCH3, NPR3, NQO2, NRP1, NUPR1, NXN, OLFM4, OPLAH, P3H2, PALLD, PAPSS1, PDGFC, PDZK1IP1, PHACTR2, PICALM, PIEZO1, PIGB, PIK3CA, PLA2G7, PLAU, PLOD2, PLPP3,
PLVAP, PLXND1, PPP1R3C, PTGER4, PTPRM, PXDC1, PXDN, QPCT, RAB11FIP2, RALB, RARRES2, RCBTB1, REG1A, REXO2, RGCC, RND3, RNF130, S100A2, SCGB1D2, SCGB2A2, SDCBP, SERPINB5, SERPINB9, SERPINI1, SH3BP4,
SIK1, SIRPA, SLC31A2, SLC3A1, SLC4A2, SLC6A8, SLCO4A1, SMAD1, SNAI2, SOCS2, SOD2, SORBS2, SPINT2, SPON2, SPP1, SRP54, STAP1, STC1, STC2, STK39, SVIL, TACSTD2, TBL1X, TBX3, TCF7L2,
TGFA, TGFBI, TGM2, TIMP3, TMPRSS2, TNFAIP8, TOX3, TP63, TPSAB1, TPSB2, TSPAN13, TSPAN4, UBE2E3, UFM1, UXS1, VEGFA, WASHC4, WLS, YME1L1, ZC3H12A, ZEB1
